Artemether-74 mg/kg in Corn Oil-Rat-Liver-5d
Rattus norvegicus, Enrichr library DrugMatrix

Set type: genes differentially expressed in rat or human cells and tissues after a compound
Resource: https://ntp.niehs.nih.gov/drugmatrix/

Up-regulated or higher (324):
Aadat, Acadl, Acadm, Acly, Acta2, Adh4, Adra2b, Adtrp, Akr7a3, Alad, Amfr, Ang, Apcs, Apoc1, Apoe, Apoo, Arg1, As3mt, Atf3, Atp5f1a, Atp5mc1, Atp5mf, Atp5pb, Atp5po, Atp6ap2,
Azgp1, Babam2, Bcap31, Bkgd, Bola1, Bsg, Btg2, Bzw1, C1qbp, C4bpb, Ca5a, Calm2, Cbs, Ccnl1, Ccs, Cct2, Cd14, Cd302, Cdh17, Cdip1, Cdv3l1, Cela1, Ces1c, CES5, Chchd3,
Chdh, Chmp5, Chpt1, Churc1, Cisd3, Clpx, Clta, Cnn3, Cops9, Coq3, Cox5a, Cox7b, Cr1l, Crem, Crot, Crym, Ctsc, Ctsh, Cuta, Cxcl1, Cyb5a, Cycs, Cyp2c11, Cyp2c22, Cyp2c6,
Cyp2j3, Cyp3a18, Cyp3a23-3a1, Cyp4f6, Cyp51, Dcxr, Depp1, Dhrs3, Dio1, Dnajc15, Dnajc3, Eci3, Eef1b2, Eif2s1, Eif3h, Eif4e, Ephx1, Erap1, Esd, Etfb, F10, Fabp1, Fam162a, Fbxw5, Fdft1,
Fetub, Fh, Fmc1, Fmo5, Foxa2, G6pc1, Gabarap, Gadd45a, Gcgr, Gchfr, Gck, Gclc, Gclm, Gfer, Gk, Glrx3, Gnai3, Gnpnat1, Gsta2, Gstm1, Gsta3, Gucy1b2, Hadhb, Hao2, Hhex, Hp,
Hprt1, Hrg, Hsbp1, Hsd17b10, Hsd17b12, HSD3B, Hsd3b7, Hspe1, Hypk, Ier2, Immt, Inmt, Insig2, Irak1, Irf2bpl, Isca2, Itpa, Jun, Kat2b, Kdelr2, Klf6, Pnp, Kmo, Lactb2, Ldha,
Ldhal1, Ldhd, Lgals8, Lipc, LOC302085, Lrpprc, Ltap1, Luc7l2, Lypla1, Manf, Maob, Map2k5, Mcee, Mdh2, Me1, Mgst1, Mif, Mpst, Mrpl15, Mrpl17, Mrpl18, Mrpl27, Mrps30, Msmo1, Mtarc2,
Mvd, Mvk, Naxe, Ndfip1, Ndufa3, Ndufa5, Ndufb10, Ndufb11, Ndufb7, Ndufs2, Ndufs6, Nedd8, Net1, Ninj1, Nipsnap1, Nit1, Nit2, Nme1, Nme2, Nop10, Notch2, Nqo1, Nsdhl, Nudt7, Ola1,
Orm1, Osbpl9, Pacc1, Pah, Pbld1, Pcca, Pck1, Pdcd2, Pdcd6ip, Pdia5, Pgam1, Pgrmc1, Phpt1, Plekhb1, Pls3, Pnrc1, Pon1, Pon2, Ppa1, Ppdpf, Prdx1, Prelid1, Psma2, Psma5, Psma6,
Psmb2, Psmb3, Psmb4, Psmc1, Psme1, Ptcd3, Pts, Rab38, Rack1, Ran, Rbis, Rdh16, Reep6, Retsat, RGD1309362, RGD1561181, RGD1564906, RGD1565157, RGD1565889, Rheb, Rida, Rnase4, Rnf7, Rnls, Rpl10,
Rpl10a, Rpl29, Rpl32, Rpl35a, Rps10, Rps15, Rps17, Rps19, Rps20, Rps3a, Rps5, Rps6, Rps7-ps20, Rps8, Rpsa, Sdc2, Sdhd, Sec11c, Selenbp1, Selenop, Sephs2, Serpina10, Slc10a1, Slc16a1, Slc22a1,
Slc22a18, Slc22a7, Slc25a3, Slc25a30, Slc39a8, Smpdl3a, Snrpel1, Sod1, St3gal6, Stmp1, Stradb, Stt3b, Sub1, Sult1a1, Sult1b1, SULT1C1, Sult1e1, Tars1, Tbca, Tfam, Timm10b, Timm8a1, Tm4sf4, Tmed9, Tmem14c,
Tmem150a, Tmem205, Tmem254, Tmem97, Tpt1, Trap1, Trappc6a, Tsc22d1, Tspan31, Txn1, Ugdh, Ugp2, Ugt2b15, Unc50, Upb1, Uqcrc2, Uqcrh, Urah, Vdac2, Vdac3, Vmp1, Zfp36, Zfp36l1

Down-regulated or lower (276):
A2m, Abcb11, Abcc6, Abi1, Acaa1b, Acaa2, Acadvl, Acox2, Acsl1, Acsl4, Adhfe1, Adi1, Adora3, Adprs, Afg3l2, Akap4, Akr1c14, Akr1d1, Alas2, Alb, Alcam, Aldh3a2, Ammecr1l, Anxa1, Apoa1,
Apoa2, Arf4, Arf5, Asic3, Atp5f1d, Atp5mc3, Atp6v0b, Bcas2, Bckdhb, Bnip3l, Bri3, Btf3, C13h1orf115, C17h6orf62-ps1, C1h19orf12, C1qc, C3, C9, Ca3, Capn15, Cavin3, Ccdc47, Ccl6, Cd1d1, Cd36,
Cd74, Cdc42, Cdc50a, Cdh1, Cdo1, Cfi, Cideb, Clec4f, Clu, Cnot8, Cnppd1, Coa5, Col18a1, Col4a1, Comt, Copa, Copb2, Cpa1, Ctdsp1, Ctsf, Ctss, Cul3, Cxxc5, Cyp1a2, Cyp7a1,
Dapk1, Ddx24, Ddx6, Dgat2, Dmgdh, Dnpep, Dusp2, Ehhadh, Eif5, Enpp1, Etf1, Etnk1, Faap24, Fads1, Fads2, Fahd2a, Fasn, Fcna, Fem1b, Flna, Fth1, Furin, Gbe1, Gc, Gda,
Gdi2, Ghdc, Glod5, Glul, Gnmt, Grpel1, Hacd2, Hal, Hmga2, Hmgb2, Hnrnpk, Hpn, Hsd17b2, Hsd17b6, Hspa5, Hspa8, Iah1, Ibsp, Icam1, Igfbp3, Itih3, Itih4, Itm2c, Katnbl1, Kcna2,
Kdelr1, Khk, Lage3, Lamp2, Lamtor2, Laptm4b, Lcat, Lhpp, Lman1, LOC100125365, LOC120101643, LOC679725, LOC685548, Lrp1, Lrp11, Ltbp4, Lyz2, Map4k3, Marchf6, Mat1a, Mbl1, Med1, Mgat1, Mgat3, Mpc1,
Mpnd, Mrfap1, Mrpl9, Mrps12, Mrps5, Mtarc1, Mxd4, Myadm, Ncln, Nfib, Nptxr, Nupr1, Osgin1, Pabir1, Pcbp1, Pccb, Pecr, Pef1, Pemt, Perp, Pgap6, Phb2, Pigr, Pitpnb, Pklr,
Plaat3, Plac8, Plbd2, Plpp3, Pmvk, Pnpla2, Polg2, Popdc2, Prdx4, Prg2, Prkd3, Prlr, Proc, Prodh2, Prph, Psmb10, Psmb7, Ptgis, Pxmp2, Pxmp4, Rab29, Rarres2, Rbp1, Rcl1, Reln,
RGD1563521, Rmnd5a, Rnf10, Rpl12, Rpl23, Rpl6, Rpp14, Rps11, Rrp7a, RT1-Da, S100a4, S100a9, Sar1b, Sars1, Sc5d, Scp2, Sdf2l1, Sdhb, Sds, Secisbp2l, Selenof, Serf2, Serp1, Serpina3c, Serpina3m,
Serpina3n, Serpind1, Serping1, Serpini2, Sert1, Sf3b2, Shmt2, Slc38a3, Slc40a1, Slc66a2, Smad5, Snw1, Sparc, Spp2, Srd5a1, Srrm2, Srsf5, Stat2, Stat3, Sult2a1, Sypl1, Tacr1, Tagln2, Taldo1, Tarbp2,
Tln2, Tmcc2, Tmed10, Tmed7, Tmem176a, Tnfrsf9, Tram1, Tst, Tuba1b, Tubb4b, Tubb5, Tyrobp, Uba2, Ube2b, Ubr7, Usp5, Vamp4, Vegfa, Vkorc1, Vps51, Wbp1l, Wbp2, Wdr12, Ybx3, Zeb1,
Zfand6
